Uridine_CHP-212
Homo sapiens, Harmonizome dataset Tahoe Therapeutics Tahoe 100M Perturbation Atlas

Uridine perturbation in CHP-212 cell line (Tahoe Therapeutics)

Set type: drug perturbation
Association: gene-drug perturbation associations by differential expression of gene following drug perturbation
Measurement: gene expression by RNA-seq

Increased expression (100):
AKAP12 HSP90AB1 MYH9 EIF1 PABPC1 PTMA KDM3A ITPRID2 VCL PRRC2C EXT1 HNRNPU DST TLE4 RPL3 HSP90B1 MYCN PLAT PKM HILPDA HSPA8 SPTBN1 PRKAR1A HMGB2 HNRNPA1
LMNA EIF4A1 CSNK1A1 HUWE1 ADAMTS1 ITGB1 ZSWIM6 CTNNA1 LRRFIP1 SEPTIN9 HSPD1 RPS2 APP HNRNPA2B1 MACF1 SRSF1 TPI1 EIF3A BNIP3 KIF5B PPP1R15A NFE2L1 FAM13A POFUT4 KDM2A
NUCKS1 SRRM2 AHNAK PGK1 GIGYF2 HERC4 YTHDC1 NBR1 PICALM HNRNPDL EEF2 TPR TOP1 LPP P4HA1 SF3B1 PDE3A CASC3 TTC17 CTNND1 XRN2 YWHAZ TOP2A DYNC1H1 AFF4
B2M RPL19 DNAJC5 LAMC1 NAP1L1 KTN1 NAMPT NUMA1 CLTC RSL1D1 CALR PPP6R3 MXI1 SQSTM1 RPL37A HNRNPH1 AMOTL1 TBC1D15 SLC38A2 RAB10 PRP4K USP15 TTC3 DNMBP ZNF146

Decreased expression (100):
- DDX1 (DEAD-box helicase 1)
- IGF2 (insulin like growth factor 2)
- MEIS2 (Meis homeobox 2)
- LSAMP (limbic system associated membrane protein)
- RBMS3 (RNA binding motif single stranded interacting protein 3)
- CDH10 (cadherin 10)
- ZNF292 (zinc finger protein 292)
- NRG1 (neuregulin 1)
- HSP90AA1 (heat shock protein 90 alpha family class A member 1)
- GBE1 (1,4-alpha-glucan branching enzyme 1)
- LRFN5 (leucine rich repeat and fibronectin type III domain containing 5)
- PTPRD (protein tyrosine phosphatase receptor type D)
- SYT1 (synaptotagmin 1)
- NALF1 (NALCN channel auxiliary factor 1)
- LINGO2 (leucine rich repeat and Ig domain containing 2)
- PDE4D (phosphodiesterase 4D)
- TRIB2 (tribbles pseudokinase 2)
- NDRG1 (N-myc downstream regulated 1)
- DTNA (dystrobrevin alpha)
- REV3L (REV3 like, DNA directed polymerase zeta catalytic subunit)
- GULP1 (GULP PTB domain containing engulfment adaptor 1)
- SOS1 (SOS Ras/Rac guanine nucleotide exchange factor 1)
- ZMYM2 (zinc finger MYM-type containing 2)
- GAPDH (glyceraldehyde-3-phosphate dehydrogenase)
- CDKAL1 (CDKAL1 threonylcarbamoyladenosine tRNA methylthiotransferase)
- ANGPT1 (angiopoietin 1)
- PTEN (phosphatase and tensin homolog)
- PCDH9 (protocadherin 9)
- TBL1XR1 (TBL1X/Y related 1)
- RUNX1T1 (RUNX1 partner transcriptional co-repressor 1)
- PHIP (PHIP subunit of CUL4-Ring ligase complex)
- ARID4B (AT-rich interaction domain 4B)
- NBAS (NBAS subunit of NRZ tethering complex)
- CADM2 (cell adhesion molecule 2)
- POTEF (POTE ankyrin domain family member F)
- TAS2R14 (taste 2 receptor member 14)
- RNF150 (ring finger protein 150)
- BCAS3 (BCAS3 microtubule associated cell migration factor)
- LPIN1 (lipin 1)
- HMGA1 (high mobility group AT-hook 1)
- ZMIZ1 (zinc finger MIZ-type containing 1)
- NFE2L2 (NFE2 like bZIP transcription factor 2)
- DENND4C (DENN domain containing 4C)
- C1orf21 (chromosome 1 open reading frame 21)
- THSD4 (thrombospondin type 1 domain containing 4)
- RALYL (RALY RNA binding protein like)
- CACNA2D1 (calcium voltage-gated channel auxiliary subunit alpha2delta 1)
- MMP16 (matrix metallopeptidase 16)
- UNC5C (unc-5 netrin receptor C)
- MSI2 (musashi RNA binding protein 2)
- CXXC5 (CXXC finger protein 5)
- DPH6 (diphthamine biosynthesis 6)
- MBNL1 (muscleblind like splicing regulator 1)
- MEF2A (myocyte enhancer factor 2A)
- B3GALT1 (beta-1,3-galactosyltransferase 1)
- ITFG1 (integrin alpha FG-GAP repeat containing 1)
- ADAMTS9 (ADAM metallopeptidase with thrombospondin type 1 motif 9)
- TRIO (trio Rho guanine nucleotide exchange factor)
- DIAPH2 (diaphanous related formin 2)
- MICU3 (mitochondrial calcium uptake 3)
- ANK3 (ankyrin 3)
- MAGI2 (membrane associated guanylate kinase, WW and PDZ domain containing 2)
- GNG2 (G protein subunit gamma 2)
- LARP1 (La ribonucleoprotein 1, translational regulator)
- ANKRD12 (ankyrin repeat domain 12)
- KCNT2 (potassium sodium-activated channel subfamily T member 2)
- HMGB1 (high mobility group box 1)
- BMPR2 (bone morphogenetic protein receptor type 2)
- ST6GALNAC3 (ST6 N-acetylgalactosaminide alpha-2,6-sialyltransferase 3)
- ARID2 (AT-rich interaction domain 2)
- RHOBTB3 (Rho related BTB domain containing 3)
- KDM4C (lysine demethylase 4C)
- NCOR2 (nuclear receptor corepressor 2)
- SLC8A1 (solute carrier family 8 member A1)
- TCF12 (transcription factor 12)
- ASCC3 (activating signal cointegrator 1 complex subunit 3)
- GPC6 (glypican 6)
- RFX7 (regulatory factor X7)
- SOX9 (SRY-box transcription factor 9)
- CARD16 (caspase recruitment domain family member 16)
- IMMP2L (inner mitochondrial membrane peptidase subunit 2)
- HM13 (histocompatibility minor 13)
- NCAM2 (neural cell adhesion molecule 2)
- ATXN10 (ataxin 10)
- GRIK5 (glutamate ionotropic receptor kainate type subunit 5)
- GSK3B (glycogen synthase kinase 3 beta)
- SDK1 (sidekick cell adhesion molecule 1)
- IREB2 (iron responsive element binding protein 2)
- PELI1 (pellino E3 ubiquitin protein ligase 1)
- DCAF7 (DDB1 and CUL4 associated factor 7)
- SSBP2 (single stranded DNA binding protein 2)
- NT5C2 (5'-nucleotidase, cytosolic II)
- AUTS2 (activator of transcription and developmental regulator AUTS2)
- SLITRK6 (SLIT and NTRK like family member 6)
- ANKRD28 (ankyrin repeat domain 28)
- AZIN1 (antizyme inhibitor 1)
- IARS1 (isoleucyl-tRNA synthetase 1)
- HELZ (helicase with zinc finger)
- PHF21A (PHD finger protein 21A)
- ANK2 (ankyrin 2)
